# Spironolactone

Organism: Homo sapiens
Source: Harmonizome dataset DeepCoverMOA Drug Mechanisms of Action
Set type: drug perturbation
Association: gene-small molecule associations by differential expression of gene following small molecule perturbation
Measurement: protein expression by mass spectrometry

A steroid lactone that is 17alpha-pregn-4-ene-21,17-carbolactone substituted by an oxo group at position 3 and an alpha-acetylsulfanyl group at position 7. (Chemical Entities of Biological Interest Ontology, CHEBI_9241)

High expression (100):
- NR1D2 (nuclear receptor subfamily 1 group D member 2)
- LTN1 (listerin E3 ubiquitin protein ligase 1)
- CREBZF (CREB/ATF bZIP transcription factor)
- LRRC58 (leucine rich repeat containing 58)
- H3C1 (H3 clustered histone 1)
- SCLT1 (sodium channel and clathrin linker 1)
- CCDC66 (coiled-coil domain containing 66)
- PRR36 (proline rich 36)
- ZNF518A (zinc finger protein 518A)
- ZNHIT6 (zinc finger HIT-type containing 6)
- MYH16 (myosin heavy chain 16)
- TEN1 (TEN1 subunit of CST complex)
- ZSWIM7 (zinc finger SWIM-type containing 7)
- TRIM15 (tripartite motif containing 15)
- TIMM9 (translocase of inner mitochondrial membrane 9)
- FAM135A (family with sequence similarity 135 member A)
- HMCES (5-hydroxymethylcytosine binding, ES cell specific)
- CCDC57 (coiled-coil domain containing 57)
- ELF4 (E74 like ETS transcription factor 4)
- KIAA1586 (KIAA1586)
- ASPM (assembly factor for spindle microtubules)
- SPICE1 (spindle and centriole associated protein 1)
- DUSP22 (dual specificity phosphatase 22)
- FRMPD3 (FERM and PDZ domain containing 3)
- HMMR (hyaluronan mediated motility receptor)
- CDC25C (cell division cycle 25C)
- HPSE (heparanase)
- HIVEP1 (HIVEP zinc finger 1)
- BLOC1S5 (biogenesis of lysosomal organelles complex 1 subunit 5)
- CCDC85C (coiled-coil domain containing 85C)
- ZIC5 (Zic family zinc finger 5)
- SLC5A3 (solute carrier family 5 member 3)
- ETS2 (ETS proto-oncogene 2, transcription factor)
- PLCB4 (phospholipase C beta 4)
- DOCK10 (dedicator of cytokinesis 10)
- PPT1 (palmitoyl-protein thioesterase 1)
- MADD (MAP kinase activating death domain)
- CAPN6 (calpain 6)
- GLCCI1 (glucocorticoid induced 1)
- ANTXR1 (ANTXR cell adhesion molecule 1)
- CD320 (CD320 molecule)
- ZDHHC6 (zDHHC palmitoyltransferase 6)
- LMO7 (LIM domain 7)
- MYO15A (myosin XVA)
- GLUL (glutamate-ammonia ligase)
- CEP63 (centrosomal protein 63)
- KAZN (kazrin, periplakin interacting protein)
- CCNB2 (cyclin B2)
- LRRC45 (leucine rich repeat containing 45)
- DENND3 (DENN domain containing 3)
- POMT1 (protein O-mannosyltransferase 1)
- EEIG2 (EEIG family member 2)
- MTM1 (myotubularin 1)
- ASTE1 (asteroid structure-specific endonuclease 1)
- TTN (titin)
- KPTN (kaptin, actin binding protein)
- ZBTB9 (zinc finger and BTB domain containing 9)
- FXR1 (FMR1 autosomal homolog 1)
- ZNF76 (zinc finger protein 76)
- ENDOG (endonuclease G)
- ARHGEF10L (Rho guanine nucleotide exchange factor 10 like)
- GALNT11 (polypeptide N-acetylgalactosaminyltransferase 11)
- KIAA0825 (KIAA0825)
- CLNS1A (chloride nucleotide-sensitive channel 1A)
- ZNF480 (zinc finger protein 480)
- CCN1 (cellular communication network factor 1)
- ENTPD7 (ectonucleoside triphosphate diphosphohydrolase 7)
- SP4 (Sp4 transcription factor)
- CEP55 (centrosomal protein 55)
- ASIC1 (acid sensing ion channel subunit 1)
- NES (nestin)
- NFIB (nuclear factor I B)
- DYNC2I2 (dynein 2 intermediate chain 2)
- PRR11 (proline rich 11)
- CIP2A (cellular inhibitor of PP2A)
- TMEM131L (transmembrane 131 like)
- GTF3C6 (general transcription factor IIIC subunit 6)
- TPM2 (tropomyosin 2)
- CTNNAL1 (catenin alpha like 1)
- DLGAP5 (DLG associated protein 5)
- WEE1 (WEE1 G2 checkpoint kinase)
- TRIB1 (tribbles pseudokinase 1)
- IER5L (immediate early response 5 like)
- PROSER3 (proline and serine rich 3)
- ZUP1 (zinc finger containing ubiquitin peptidase 1)
- LRRFIP1 (LRR binding FLII interacting protein 1)
- ROGDI (rogdi atypical leucine zipper)
- ZNF618 (zinc finger protein 618)
- SH3YL1 (SH3 and SYLF domain containing 1)
- SPC24 (SPC24 component of NDC80 kinetochore complex)
- IFFO1 (intermediate filament family orphan 1)
- CBX5 (chromobox 5)
- FANCL (FA complementation group L)
- B2M (beta-2-microglobulin)
- ADGRG6 (adhesion G protein-coupled receptor G6)
- FZD7 (frizzled class receptor 7)
- LRFN1 (leucine rich repeat and fibronectin type III domain containing 1)
- ARID3A (AT-rich interaction domain 3A)
- ICE1 (interactor of little elongation complex ELL subunit 1)
- ANAPC16 (anaphase promoting complex subunit 16)

Low expression (100):
- ITGAM (integrin subunit alpha M)
- ERCC3 (ERCC excision repair 3, TFIIH core complex helicase subunit)
- ADGRV1 (adhesion G protein-coupled receptor V1)
- AZGP1 (alpha-2-glycoprotein 1, zinc-binding)
- PIP (prolactin induced protein)
- GTF2H4 (general transcription factor IIH subunit 4)
- TSPAN3 (tetraspanin 3)
- ZNF525 (zinc finger protein 525)
- LMO4 (LIM domain only 4)
- ZNF451 (zinc finger protein 451)
- FGFBP1 (fibroblast growth factor binding protein 1)
- GTF2H1 (general transcription factor IIH subunit 1)
- ZBTB25 (zinc finger and BTB domain containing 25)
- BORCS5 (BLOC-1 related complex subunit 5)
- CDK7 (cyclin dependent kinase 7)
- CD63 (CD63 molecule)
- KDELR1 (KDEL endoplasmic reticulum protein retention receptor 1)
- CYP1A1 (cytochrome P450 family 1 subfamily A member 1)
- BBS10 (Bardet-Biedl syndrome 10)
- MID1IP1 (MID1 interacting protein 1)
- MT1F (metallothionein 1F)
- LAPTM4A (lysosomal protein transmembrane 4 alpha)
- MNAT1 (MNAT1 component of CDK activating kinase)
- HRH1 (histamine receptor H1)
- ACTBL2 (actin beta like 2)
- TM7SF3 (transmembrane 7 superfamily member 3)
- BBS4 (Bardet-Biedl syndrome 4)
- GTF2H3 (general transcription factor IIH subunit 3)
- RNF170 (ring finger protein 170)
- TRIM62 (tripartite motif containing 62)
- DCAF5 (DDB1 and CUL4 associated factor 5)
- SNRPD3 (small nuclear ribonucleoprotein D3 polypeptide)
- SESN1 (sestrin 1)
- IGFBP5 (insulin like growth factor binding protein 5)
- FSIP2 (fibrous sheath interacting protein 2)
- RFNG (RFNG O-fucosylpeptide 3-beta-N-acetylglucosaminyltransferase)
- FTH1 (ferritin heavy chain 1)
- LMBRD1 (LMBR1 domain containing 1)
- LSM10 (LSM10, U7 small nuclear RNA associated)
- RNF149 (ring finger protein 149)
- FBXW2 (F-box and WD repeat domain containing 2)
- SLC22A23 (solute carrier family 22 member 23)
- SLC16A6 (solute carrier family 16 member 6)
- CCNH (cyclin H)
- APOBEC3G (apolipoprotein B mRNA editing enzyme catalytic subunit 3G)
- NADSYN1 (NAD synthetase 1)
- NCOA4 (nuclear receptor coactivator 4)
- LYSMD3 (LysM domain containing 3)
- SLC17A5 (solute carrier family 17 member 5)
- RNF19B (ring finger protein 19B)
- LYRM1 (LYR motif containing 1)
- MYBPC1 (myosin binding protein C1)
- ZCCHC10 (zinc finger CCHC-type containing 10)
- SNRPA (small nuclear ribonucleoprotein polypeptide A)
- CELSR2 (cadherin EGF LAG seven-pass G-type receptor 2)
- TVP23C (trans-golgi network vesicle protein 23 homolog C)
- CCPG1 (cell cycle progression 1)
- C15orf40 (chromosome 15 open reading frame 40)
- ACTMAP (actin maturation protease)
- CST6 (cystatin E/M)
- GTF2H2 (general transcription factor IIH subunit 2)
- SBSN (suprabasin)
- SNRPB (small nuclear ribonucleoprotein polypeptides B and B1)
- MRNIP (MRN complex interacting protein)
- FHIT (fragile histidine triad diadenosine triphosphatase)
- KLF3 (KLF transcription factor 3)
- MGAT4B (alpha-1,3-mannosyl-glycoprotein 4-beta-N-acetylglucosaminyltransferase B)
- TMEM41B (transmembrane protein 41B)
- NOMO1 (NODAL modulator 1)
- ATP7B (ATPase copper transporting beta)
- MT-ND5 (mitochondrially encoded NADH dehydrogenase 5)
- CLN3 (CLN3 lysosomal/endosomal transmembrane protein, battenin)
- TAPT1 (transmembrane anterior posterior transformation 1)
- HEXIM2 (HEXIM P-TEFb complex subunit 2)
- RNF146 (ring finger protein 146)
- S100A5 (S100 calcium binding protein A5)
- AZI2 (5-azacytidine induced 2)
- PEX16 (peroxisomal biogenesis factor 16)
- GDF15 (growth differentiation factor 15)
- ZNF623 (zinc finger protein 623)
- APOE (apolipoprotein E)
- RHOD (ras homolog family member D)
- DNAH14 (dynein axonemal heavy chain 14)
- CDA (cytidine deaminase)
- ZNF414 (zinc finger protein 414)
- DCBLD1 (discoidin, CUB and LCCL domain containing 1)
- AREG (amphiregulin)
- PCBD2 (pterin-4 alpha-carbinolamine dehydratase 2)
- TECPR1 (tectonin beta-propeller repeat containing 1)
- ELL3 (elongation factor for RNA polymerase II 3)
- PRKD1 (protein kinase D1)
- ONECUT2 (one cut homeobox 2)
- ADGRG1 (adhesion G protein-coupled receptor G1)
- DUSP4 (dual specificity phosphatase 4)
- CLDN3 (claudin 3)
- IGSF8 (immunoglobulin superfamily member 8)
- C15orf61 (chromosome 15 open reading frame 61)
- PCYT1A (phosphate cytidylyltransferase 1A, choline)
- PCYT1B (phosphate cytidylyltransferase 1B, choline)
- SREBF1 (sterol regulatory element binding transcription factor 1)

Link: https://pubchem.ncbi.nlm.nih.gov/compound/5833
